Organism: Homo sapiens
Source: CM4AI KOLF21J CRISPRi Gene Perturbation Atlas, Harmonizome

Up-regulated genes (211):
RGPD3, OR1I1, GSTT2B, CALHM3, ZNF835, SRGN, DPP7, SMIM41, NCK1, DTHD1, SLC22A24, MS4A5, ADGB, GCFC2, DPRX, ANO4, MARCOL, SDS, NR2F2, TANGO2, GPRC6A, NRGN, TRIM15, C10orf105, CLDN14,
HCST, PPP1R27, RAB36, OCSTAMP, PADI6, OR10G3, DLG2, USP50, RAG1, GLYATL1B, MYADML2, ANKRD34A, CYSLTR1, ACP2, NPY2R, KRT20, SLC34A1, CX3CR1, SLC36A3, HNRNPDL, TTLL8, TLDC2, TEX35, MS4A4E, HLF,
KCNK18, TDO2, KCNK7, OR51S1, SLIT1, RHPN1, PLEKHD1, TCAIM, C3orf22, CHRNB3, SLC30A4, EXOC3L4, TRIM50, RRM1, APBA1, AKR7A3, LOC107986837, FAM107B, CPLANE2, CPB1, PLEC, SNRPA, GALR3, AQP8, SERPINE2,
IL17B, TTLL13, ADORA3, TRIP12, MAGEA2, THEM5, C2orf66, TERF2IP, CEP97, S100Z, TAS2R1, CCDC170, NFAM1, NKX6-2, SLC6A20, CACNG3, MINDY4B, CBLIF, LRRC32, C22orf42, GPAT2, SLX1B, DDTL, SPATC1, IDI2,
CPNE6, SLC9A8, TRAP1, HLA-DPA1, HECA, SAG, CYP2A13, SLC5A9, PON3, HTR5A, C4BPA, SULT1C3, LRRC46, CD3E, TRPA1, TCF21, TPPP3, SSMEM1, NLRP10, TBX1, KPNA5, UMOD, SLC9A2, TP73, FER1L6,
IRX5, APOA1, BIN2, TNFSF15, NEU4, B4GALNT1, DNAH10, LCN1, MEP1A, MYL7, ITGAM, FAM24B, TNFRSF9, TRPV3, GPR68, NHERF4, NPRL3, SIX4, FNDC1, DDIAS, TLR2, GCM1, CYP2C18, TTC24, LY6G5C,
DNAAF6, ALMS1, IL1A, APLN, C9orf152, RASAL3, FAM199X, OR51M1, CCDC183, TPPP, PACSIN3, CSMD3, ANP32A, SERPINC1, SLC22A8, DDC, BTC, DUOX2, OOSP1, ARHGAP36, CDKN2A, TLR5, CX3CL1, GLUD2, CPB2,
S100A11, DDX24, POLR2I, EFCAB9, UROD, LRRC63, ROPN1L, SH3TC1, FSCN3, NUDT6, BTG4, HSD17B13, CD300E, NDRG1, NGEF, ACTL10, LAMTOR4, PIRT, CLEC3A, MYBPHL, GATA2, PRH2, EHF, PNMA5, ANGPTL6,
LRRC56, OR8D4, LY6G6C, ODAD4, PRM1, PPA2, LTB4R2, RABL6, TREML2, RHEX, IRX1

Silenced gene: DLX6
